Set: BPIFA3
Species: Homo sapiens
Database: Harmonizome dataset LINCS L1000 CMAP CRISPR Knockout Consensus Signatures
Description: BPI fold containing family A member 3 (NCBI Entrez Gene Database, 128861)
Link: https://ncbi.nlm.nih.gov/gene/128861
Set type: gene perturbation
Association: gene-gene associations by differential expression of gene A following perturbation of gene B
Measurement: gene expression by L1000 assay

Increased expression (248):
S100A2, SPRED2, SELENOP, SPRR1B, CHAC1, KRT17, SFN, KRT14, A2M, KRT5, SIRT3, HNMT, KRT16, ASNS, KRT6A, SERPINF1, COPS7A, SERPINB2, CXCL10, CLEC2B, PI3, IL32, C1QA, LIMA1, TSPAN7,
KRT6B, TIMP3, FMOD, SPINK5, TUBB2A, EMP1, RARRES2, CPE, C1S, CD69, COL3A1, XIC, SPARCL1, PEG10, ALOX5AP, HLA-DPA1, CHIC2, CD99, ASPN, ITGA6, MMP1, COL6A2, ANKRD10, SPRR1A, PCOLCE,
CXCL14, RCAN1, MXRA7, NFATC3, TPSAB1, DCK, COL15A1, PPIC, GARS1, PLVAP, TSPAN8, MFAP4, H2BC12, S100A14, TCTA, GNA11, AGT, AKR1B10, RGCC, LSM5, FABP5, TMEM45A, CNN3, TAGLN, C1QB,
SERPINB5, ASPH, RCAN2, CCL13, DEFB1, ADH5, SPRR2B, ABHD3, MEN1, IFI44L, MAN2A1, TNFAIP6, DCN, AP3S1, FCGBP, CTSK, SPINK1, SST, CHN2, CHN1, GCNT3, ARPP19, APOB, PCK1, ZIC1,
HOPX, EGR2, CDKN2A, GNAO1, TM4SF1, ISG15, PSMD10, PDGFRA, CALML3, DSP, ANXA5, KRT1, REG1A, FABP1, MKNK1, HSD17B2, UBL3, SNAI2, CGRRF1, PDGFD, IGFBP5, GCG, PERP, SEPTIN10, TCF4,
THBS4, FAM3C, CASP7, IFIT1, CEL, SMPDL3A, PRSS3, GSTT1, NIT1, PKP1, CCL20, CCL4, CSTA, PDCD10, LY96, PLXDC1, YWHAH, CCNG2, AFP, TMEM14A, ADARB1, LRRC15, HLA-DRB1, IFI27, TMEM135,
KRT10, CD40, CREB1, RGS16, CYTH1, WASHC4, TTR, NID1, SLCO2B1, STK17A, APLP2, LAMB3, KLF4, NUPR1, TRIB2, SDC2, ASS1, CXCR4, SPOP, GZMA, CYP26B1, MMP11, DMBT1, IQGAP2, TMEM126B,
SPON2, RNASE1, C1R, LUM, SLC16A1, RNF141, ALB, MPC1, SLC38A1, MXRA5, CALML5, RAMP1, ENPP2, AQP3, COXFA4L2, TOX3, CHMP5, RCHY1, CLCA4, SMCO4, SDHD, PFN2, MLF2, EIF1AX, PLA2G2A,
CXCL11, IFI44, CD209, ADAMDEC1, AMDHD2, DLK1, MAPK1, TMEM176B, MARCHF7, REG3A, FCER2, H2AC6, FERRY3, COL6A3, POSTN, GSTA4, LGALS2, CHKB, COL6A1, MTX2, LY6D, MAPK6, PEG3, WDR7, MS4A4A,
MED21, GLRX, SLC9D1, SCRG1, IMPA1, REG1B, CLDND1, SC5D, HOXC6, COL16A1, ACTB, SAR1B, ABHD6, MOB4, SLC36A1, IFITM3, ATP6V1D, MS4A6A, PITX1, PEX19, CCN2, SPRY1, IL1RN

Decreased expression (248):
MBOAT7, ALCAM, NEBL, SPINT2, KCNJ15, TSPYL5, ERAP2, KRT7, FBP1, S100A8, PFKFB3, LTA4H, TFPI2, MYH10, HERPUD1, SCD, ADGRG6, ADD3, DDR2, ZBTB38, AMIGO2, LXN, SFRP1, S100A12, PF4,
PROM1, CXCL5, FADS1, EIF5A, NDNF, SORL1, FCN1, PADI2, IRX5, PDIA3, BASP1, VCAN, PRG2, NTS, DNAJA3, SRGN, MFAP3L, LY75, NPR3, CEBPA, RARRES1, MPO, TGM2, BAX, HBB,
QPCT, CCDC47, GLDC, FOXC1, BMP6, RPS4Y1, E2F2, TRIM28, KCNJ16, CTSS, ITGB3, LYN, SLC17A3, SORBS2, FASN, MSLN, BMP4, COL4A3, UCHL1, FCN3, PNMA8A, LTBP2, PRPF4, EIF4B, SLCO1B3,
IRF4, TSEN34, TCIM, CDCA4, CHIT1, VCP, ESR1, ELF5, TBX2, CTBP2, HSPA5, NRCAM, EPCAM, PLAAT3, CSF2RB, CYP4F3, HBD, CXCL12, CLC, FXYD5, BICC1, CRHBP, ALDH3B2, ERBB4, PSAP,
WWC1, TTC19, BHLHE41, LIG1, BMP7, NRGN, EFEMP1, OXTR, PIK3R1, LIPG, ASCL1, CCNF, CYP24A1, NUCKS1, MYLIP, SLC47A1, MICAL2, NANS, FHOD3, NOTCH2, MYOF, BCL11A, LEPR, RAB15, CALB1,
TAL1, SMARCD2, SCGB1A1, RNASE2, ALDH8A1, MCCC1, ANXA6, MYB, GRHL2, UPK1B, PPBP, IDH2, NCALD, DEPTOR, JPT2, FMO3, THBS1, KRT23, PLK1, SHCBP1, NFAT5, AQP4, TESC, ECPAS, ABCA3,
HELLS, STK10, AK4, GABRP, PBX1, FBXO11, ETNPPL, LCN2, NR2F2, AKT3, U2AF1, HCLS1, PCDH9, DACH1, SELL, NKX2-1, MYO6, DDX42, CACNB3, TBC1D4, DHTKD1, TXNIP, GPX2, CYP1B1, NPY1R,
ITGA3, LOC105375355, AVEN, BBX, MME, RAP2A, CYP26A1, FPR1, TST, SEC14L1, DHCR24, BCKDHA, PCTP, MKI67, PYGB, SLC16A4, ADAMTS1, SDC1, ZNF217, PLCB4, ITGA8, PUF60, EHHADH, CACNA1D, AHSP,
CSF3R, CCKBR, UBAP2, EHD3, CHST15, HGF, FJX1, ASRGL1, TNNT1, IL5RA, ADIRF, CLDN3, LTF, LTBP1, SLC27A2, ABCC4, PCYOX1, SNCA, CKAP5, TM9SF3, EYA2, DNAJC7, LRP2, PTCH1, CALCRL,
HEXB, RAB11FIP1, FXR1, REPS2, ELF3, FOXE1, ANKRD6, SYT1, TFRC, CDH2, DPEP1, FAM171A1, ARPC5L, PELI1, KRT19, ADGRE1, AMPD2, MNDA, MEIS2, OAZ2, ECHS1, GPR143, SLC5A6
